Organism: Homo sapiens
Source: Harmonizome dataset CMAP Signatures of Differentially Expressed Genes for Small Molecules
Set type: small molecule perturbation
Association: gene-small molecule associations by differential expression of gene following small molecule perturbation
Measurement: gene expression by microarray

Increased expression (97):
- LRCH4 (leucine rich repeats and calponin homology domain containing 4)
- NCKIPSD (NCK interacting protein with SH3 domain)
- TREX1 (three prime repair exonuclease 1)
- GNG3 (G protein subunit gamma 3)
- RGS12 (regulator of G protein signaling 12)
- DYNC1LI2 (dynein cytoplasmic 1 light intermediate chain 2)
- BTBD8 (BTB domain containing 8)
- DOP1B (DOP1 leucine zipper like protein B)
- CHRNA2 (cholinergic receptor nicotinic alpha 2 subunit)
- PAQR5 (progestin and adipoQ receptor family member 5)
- GPR143 (G protein-coupled receptor 143)
- NDUFA2 (NADH:ubiquinone oxidoreductase subunit A2)
- GPR15 (G protein-coupled receptor 15)
- GPRIN2 (G protein regulated inducer of neurite outgrowth 2)
- TCP10L (t-complex 10 like)
- MOBP (myelin associated oligodendrocyte basic protein)
- PRPH2 (peripherin 2)
- CASS4 (Cas scaffold protein family member 4)
- DAPK2 (death associated protein kinase 2)
- GABBR2 (gamma-aminobutyric acid type B receptor subunit 2)
- IRS4 (insulin receptor substrate 4)
- BLTP3B (bridge-like lipid transfer protein family member 3B)
- SLC12A4 (solute carrier family 12 member 4)
- TUBA4B (tubulin alpha 4b)
- NUDCD3 (NudC domain containing 3)
- PCSK6 (proprotein convertase subtilisin/kexin type 6)
- TEX15 (testis expressed 15, meiosis and synapsis associated)
- MYLK (myosin light chain kinase)
- APOBEC2 (apolipoprotein B mRNA editing enzyme catalytic subunit 2)
- SLC30A3 (solute carrier family 30 member 3)
- KIF1C (kinesin family member 1C)
- KCTD17 (potassium channel tetramerization domain containing 17)
- SNTB2 (syntrophin beta 2)
- OXCT2 (3-oxoacid CoA-transferase 2)
- FRMD4A (FERM domain containing 4A)
- H4C5 (H4 clustered histone 5)
- CPQ (carboxypeptidase Q)
- DHX34 (DExH-box helicase 34)
- CNTNAP2 (contactin associated protein 2)
- SLC2A3 (solute carrier family 2 member 3)
- BMP8B (bone morphogenetic protein 8b)
- GJA9 (gap junction protein alpha 9)
- URB1 (URB1 ribosome biogenesis factor)
- FASTKD4 (FASTK mitochondrial RNA regulator 4)
- FAM66D (family with sequence similarity 66 member D)
- PPP1R9A (protein phosphatase 1 regulatory subunit 9A)
- ERAP1 (endoplasmic reticulum aminopeptidase 1)
- FBXO2 (F-box protein 2)
- TRMT44 (tRNA methyltransferase 44 homolog)
- ANGPTL2 (angiopoietin like 2)
- LRP12 (LDL receptor related protein 12)
- CEACAM4 (CEA cell adhesion molecule 4)
- ADAM22 (ADAM metallopeptidase domain 22)
- SLC6A16 (solute carrier family 6 member 16)
- VWA5A (von Willebrand factor A domain containing 5A)
- ARRB1 (arrestin beta 1)
- GUCY1A2 (guanylate cyclase 1 soluble subunit alpha 2)
- AKAP7 (A-kinase anchoring protein 7)
- CEACAM7 (CEA cell adhesion molecule 7)
- NPY2R (neuropeptide Y receptor Y2)
- AHNAK2 (AHNAK nucleoprotein 2)
- AKR1C4 (aldo-keto reductase family 1 member C4)
- CEP164 (centrosomal protein 164)
- ATP10B (ATPase phospholipid transporting 10B (putative))
- THRB (thyroid hormone receptor beta)
- NF2 (NF2, moesin-ezrin-radixin like (MERLIN) tumor suppressor)
- CTAG2 (cancer/testis antigen 2)
- HSPG2 (heparan sulfate proteoglycan 2)
- MED25 (mediator complex subunit 25)
- SLC66A1 (solute carrier family 66 member 1)
- HNRNPDL (heterogeneous nuclear ribonucleoprotein D like)
- CA1 (carbonic anhydrase 1)
- SSPN (sarcospan)
- DLGAP4 (DLG associated protein 4)
- HOXA11 (homeobox A11)
- AJAP1 (adherens junctions associated protein 1)
- G3BP1 (G3BP stress granule assembly factor 1)
- SSTR5 (somatostatin receptor 5)
- NUP54 (nucleoporin 54)
- SFTPB (surfactant protein B)
- CACNB1 (calcium voltage-gated channel auxiliary subunit beta 1)
- MEFV (MEFV innate immunity regulator, pyrin)
- PPARA (peroxisome proliferator activated receptor alpha)
- GK3 (glycerol kinase 3)
- ACACB (acetyl-CoA carboxylase beta)
- TBC1D22A (TBC1 domain family member 22A)
- SNHG14 (small nucleolar RNA host gene 14)
- MAL (mal, T cell differentiation protein (MAL blood group))
- FGFBP1 (fibroblast growth factor binding protein 1)
- TRPV4 (transient receptor potential cation channel subfamily V member 4)
- SPAG8 (sperm associated antigen 8)
- NOL10 (nucleolar protein 10)
- PCNX1 (pecanex 1)
- FKBP8 (FKBP prolyl isomerase 8)
- HNRNPM (heterogeneous nuclear ribonucleoprotein M)
- ACYP1 (acylphosphatase 1)
- ARVCF (ARVCF delta catenin family member)

Decreased expression (100):
- HP1BP3 (heterochromatin protein 1 binding protein 3)
- MATK (megakaryocyte-associated tyrosine kinase)
- R3HCC1L (R3H domain and coiled-coil containing 1 like)
- MBTPS2 (membrane bound transcription factor peptidase, site 2)
- FGF13 (fibroblast growth factor 13)
- TRMT2A (tRNA methyltransferase 2A)
- TBC1D17 (TBC1 domain family member 17)
- ACTL8 (actin like 8)
- CIDEC (cell death inducing DFFA like effector c)
- NACA2 (nascent polypeptide associated complex subunit alpha 2)
- PDE8B (phosphodiesterase 8B)
- SCRN3 (secernin 3)
- CUL9 (cullin 9)
- JMJD4 (jumonji domain containing 4)
- ACADSB (acyl-CoA dehydrogenase short/branched chain)
- INPP5B (inositol polyphosphate-5-phosphatase B)
- SRD5A3 (steroid 5 alpha-reductase 3)
- GLS2 (glutaminase 2)
- TRIM36 (tripartite motif containing 36)
- KDM5C (lysine demethylase 5C)
- B3GNT2 (UDP-GlcNAc:betaGal beta-1,3-N-acetylglucosaminyltransferase 2)
- SYCP2 (synaptonemal complex protein 2)
- C1orf21 (chromosome 1 open reading frame 21)
- NEAT1 (nuclear paraspeckle assembly transcript 1)
- SERPINA3 (serpin family A member 3)
- INPP5J (inositol polyphosphate-5-phosphatase J)
- IDI2-AS1 (IDI2 antisense RNA 1)
- POMT2 (protein O-mannosyltransferase 2)
- AMT (aminomethyltransferase)
- SALL2 (spalt like transcription factor 2)
- ZNF862 (zinc finger protein 862)
- CLDND1 (claudin domain containing 1)
- CHML (CHM like Rab escort protein)
- CLN6 (CLN6 transmembrane ER protein)
- ARHGEF26 (Rho guanine nucleotide exchange factor 26)
- DYSF (dysferlin)
- ODF2 (outer dense fiber of sperm tails 2)
- MCOLN1 (mucolipin TRP cation channel 1)
- SENP2 (SUMO specific peptidase 2)
- SHFL (shiftless antiviral inhibitor of ribosomal frameshifting)
- GNA13 (G protein subunit alpha 13)
- RPL10L (ribosomal protein L10 like)
- GSTT1 (glutathione S-transferase theta 1)
- CYP26A1 (cytochrome P450 family 26 subfamily A member 1)
- SGK2 (serum/glucocorticoid regulated kinase 2)
- CUZD1 (CUB and zona pellucida like domains 1)
- LAX1 (lymphocyte transmembrane adaptor 1)
- BMP15 (bone morphogenetic protein 15)
- RPGR (retinitis pigmentosa GTPase regulator)
- TESC (tescalcin)
- PTPN14 (protein tyrosine phosphatase non-receptor type 14)
- PRAMEF11 (PRAME family member 11)
- CLCF1 (cardiotrophin like cytokine factor 1)
- ZBTB44 (zinc finger and BTB domain containing 44)
- LZTS3 (leucine zipper tumor suppressor family member 3)
- CDKN2AIP (CDKN2A interacting protein)
- FAM184A (family with sequence similarity 184 member A)
- VIM (vimentin)
- KBTBD11 (kelch repeat and BTB domain containing 11)
- RNF122 (ring finger protein 122)
- INO80D (INO80 complex subunit D)
- TAF4B (TATA-box binding protein associated factor 4b)
- CORO1A (coronin 1A)
- ABLIM3 (actin binding LIM protein family member 3)
- DAGLA (diacylglycerol lipase alpha)
- EHHADH (enoyl-CoA hydratase and 3-hydroxyacyl CoA dehydrogenase)
- SNTA1 (syntrophin alpha 1)
- CPEB3 (cytoplasmic polyadenylation element binding protein 3)
- C19orf73 (chromosome 19 open reading frame 73)
- PADI1 (peptidyl arginine deiminase 1)
- VCPIP1 (valosin containing protein interacting protein 1)
- AKAP12 (A-kinase anchoring protein 12)
- S100A2 (S100 calcium binding protein A2)
- GTF2I (general transcription factor IIi)
- TOP6BL (TOP6B like initiator of meiotic double strand breaks)
- SEMA6D (semaphorin 6D)
- IRAK4 (interleukin 1 receptor associated kinase 4)
- FAM30A (family with sequence similarity 30 member A)
- CEL (carboxyl ester lipase)
- ULBP2 (UL16 binding protein 2)
- TMEM45A (transmembrane protein 45A)
- H2AC18 (H2A clustered histone 18)
- PRR4 (proline rich 4)
- DNAJC17 (DnaJ heat shock protein family (Hsp40) member C17)
- ADGRE5 (adhesion G protein-coupled receptor E5)
- ZNF211 (zinc finger protein 211)
- PLPPR1 (phospholipid phosphatase related 1)
- ADPRM (ADP-ribose/CDP-alcohol diphosphatase, manganese dependent)
- HTR1E (5-hydroxytryptamine receptor 1E)
- CTNNBIP1 (catenin beta interacting protein 1)
- CHST7 (carbohydrate sulfotransferase 7)
- LHX6 (LIM homeobox 6)
- STK16 (serine/threonine kinase 16)
- DNAJC28 (DnaJ heat shock protein family (Hsp40) member C28)
- GNG13 (G protein subunit gamma 13)
- BAHCC1 (BAH domain and coiled-coil containing 1)
- NUDT2 (nudix hydrolase 2)
- NRSN2 (neurensin 2)
- CRYBB2P1 (crystallin beta B2 pseudogene 1)
- IFIT1 (interferon induced protein with tetratricopeptide repeats 1)

Set: ethambutol-4120
